Organism: Homo sapiens
Source: KnockTF
Method: differential expression after knockdown or knockout of a transcription factor or cofactor; direction is not given

Most changed genes, in the source's order (500):
ECHDC2, PRAP1, PDLIM3, ZFP91-CNTF, ATP8B1, ABHD1, MMP2, SAMD14, LOC100294362, DPYD, LY75, DCDC2, ZNF682, WWC1, MAP2, GGT5, HIF3A, GPR61, PALM2AKAP2, PLS3, TAC1, SAG, CHN2, TNFRSF11A, SULF2,
FBXW10B, TTC39C, PRKD1, COL10A1, PPP4R4, LRAT, CD101, TACC2, PLEKHA6, KNDC1, MGAM, EBF4, TEX13A, UBASH3B, MMP13, LGI2, FBLIM1, KLHDC8A, ALOX12B, MEGF11, SH3BP4, MYH11, PPP1R3A, VGLL3, HUS1B,
MB, SLC6A4, F3, PLN, LHX3, NECAB1, LARGE1, DPYS, NPB, UGT1A10, LOC100132215, ARHGEF10L, TMEM140, PLCD4, MNDA, TBC1D3B, IL7, ENTPD8, CALB2, TRAF3IP3, SIPA1L2, GNAL, CYP2A7, LOC100129138, GPX5,
LSP1, CRB1, SVOPL, ESRP1, ANKAR, KIAA1217, F2RL1, ROBO1, ZNF667, TSPAN10, ARAP2, MGC16275, SOX7, PLCZ1, ARSD, MMP25, ULK2, AQP6, CRYBG1, RNF112, COL5A1, OSBPL1A, PRDM8, NPY1R, SATB1,
GJA4, ABCA4, OTOAP1, BDH1, ZFR2, SLC4A5, ATP13A4, THAP10, TTN, IL12A, SLCO3A1, TEKT2, IYD, NRXN3, EYA1, SLC4A9, TSPAN8, GFPT2, CABP1, XDH, PLXDC1, OLFML2B, GPT, SCARA5, ZPLD1,
PYGO1, PIPOX, NECTIN1, BATF, HMCN1, GAGE10, CYP1A1, HBB, WDR64, SPMIP6, DUOX2, LINC03040, RASAL3, BARX1, LYPD5, ZNF610, STRA6, ANO2, KCNN2, ESRP2, SLC16A10, CLDN16, GBP1, ARTN, BMP2,
MCHR1, TNS3, CIDEB, SDK1, FGF18, CADM3, MAMDC2, MUCL3, ADRA1D, OR4F21, ZFP28, HLA-DPA1, PCDHGA11, IQCF3, LPO, DUSP15, TMEM139, GALR3, CATSPER4, ARHGAP44, RRAGD, XG, RGS18, TMEM171, TIMP4,
KRT13, FMO5, GBP4, FZD3, MPO, RNF113B, RIN3, FGG, CREB3L3, EFS, BIRC7, NPR3, FMOD, ENAM, XAF1, KL, IL33, ZMYND15, KCNN3, GADL1, DOCK5, SLC5A12, CDH22, VEGFC, GABRA2,
SH3RF2, PKNOX2, TMEM63C, EFCAB5, ARHGEF37, RUFY4, LPA, TOX, RPSAP9, PCDHGA10, CARD18, SERF1A, HPN, S100A14, CNFN, CXCL16, CHRM4, CLDN4, SIGLEC7, NPW, FAIM2, CDHR4, CNTD1, SOX8, AQP9,
OGFRL1, MFAP4, LYNX1, ADAM22, PKD2L2, CHRM3, GLOD5, TRIM39-RPP21, MAMLD1, KCNK15, HCST, SYT14, ABCA9, CTLA4, SCN3B, SYNPO2L, FAM170B, MUC13, CIDEC, SBSN, KRT42P, OR13A1, RNF125, CNGA1, NTS,
SERPINB5, MYO15A, PPP1R14D, RAB25, LRRC36, CD4, CAMK2A, MGAT4A, ARHGAP10, TEX101, PPP1R1B, RAB33A, DOCK10, PAQR5, CXorf58, TLN2, PKHD1L1, MYO5A, IRS1, RPPH1, KLRC3, MMP23B, ETNK2, WFS1, JSRP1,
MSMB, ACSM2B, SYCE1L, CLCNKA, PRR5L, RAP1GAP2, DLEC1, CYP46A1, DGKG, SYT1, MGLL, CEACAM1, SCGN, SACK1E, CACNG7, PON3, GATA3, RUNDC3A, RGS4, PLA2G2D, FGF23, ABCC11, XPNPEP2, PTGFR, CALD1,
PCSK2, HOXD13, FIBCD1, GATA4, NLRC5, SLC5A10, RETREG1, CATSPERT, CLEC18A, JAML, SLC1A7, HPGDS, ZNF503, EVPL, TM4SF1, FLJ13224, LRRN4CL, ADAMTSL1, TMEM151B, SLC9A4, SRPK3, PRSS55, TRARG1, POU3F1, PEAK3,
CGB7, FAM3D, MUC12, FRG2B, LOC284798, RTL9, DNM1P35, LOC100288123, FCGBP, ENTPD3, S100A16, DMKN, VPS13B, NPHS1, FJX1, TMEM163, TMEM40, NRG2, IL7R, S1PR1, SCUBE2, CCDC13, FOSL2, CATSPERB, SERPINB8,
ASB15, SPINK1, HAVCR1, NLRP3, XAGE3, ROBO2, ZNF516, KIRREL2, PLB1, FOLR2, SMAD1, SLC38A12, PCDH12, GATM, TWIST1, SGCE, C10orf95, POLN, KCNMB4, SLC26A7, DISC1, C17orf107, GAB4, NR5A2, HOMER2,
ST8SIA1, MAGEA11, LEMD1, OMP, EML5, PMS1, KATNAL2, VEPH1, TGFB1I1, VCAN, CYTH4, FA2H, CASP14, CHRNA2, SYPL2, PNLDC1, IGFBP3, MARVELD2, SLC30A2, GABRB1, IGFN1, RBMXL2, PXT1, TAL2, ZSCAN16,
C1orf141, CCNI2, CRISP3, PARD6A, CCDC85B, ZNF385D, INMT-MINDY4, SPSB1, VASH2, B4GALNT4, NPDC1, CAV1, LIM2, GBP3, YWHAH-AS1, GLS2, TMEM169, DPEP1, BTNL8, PDE9A, IL11, NOMO3, HHAT, NINL, CMTM2,
SLC25A27, HTR4, TMEM184A, NKX3-1, RSPH10B2, BACE2, FAM78B, GNAO1, BMX, LMCD1, ACSBG2, CD96, ENTHD1, CLCA1, HBD, RPGRIP1, GABRR2, EYA4, CYGB, FCGR3A, GNB5, SLCO2B1, THBS4, DUSP4, RHBDL2,
NGFR, MADCAM1, ADCY2, SYN2, CLECL1, SLC14A1, MYT1, BIN2, DNMT1, TRIM67, DUSP21, SMARCA2, TPRN, SPATA6, SNORC, TRUB1, COG6, PUM2, TMEM132A, SLAMF7, CTNNA2, SDK2, PLXNA2, CHGB, JPH1,
TECTA, BCHE, FRMD4B, PAPPA2, ZNF541, STBD1, HOXC11, TEKT3, USHBP1, TNNT3, CBLIF, PLXNC1, ZFHX2, SLC31A2, SIT1, SORL1, RDH12, NLRP12, PRDM16, UNC80, ANK2, ADAM33, KCNE4, MAGED4, DPYSL5

Perturbed factor: DROSHA (DataSet_02_145)
